# C1orf109

Organism: Homo sapiens
Source: CM4AI KOLF21J CRISPRi Gene Perturbation Atlas, Harmonizome

Up-regulated genes (257):
ABCA9, ABCC9, ADGRG2, ALAS2, ALOX12B, ALX4, ANKRD55, ANKS4B, ANXA10, ANXA2R, AOC3, AP2A1, APOBEC4, APOL6, ARHGDIB, ARHGEF2, ARL11, ASB5, ASCL1, B3GNT6, BBS5, C10orf143, C13orf46, C1orf162, C3orf80,
C7orf57, C8G, CALM2, CAMK2B, CASQ2, CATIP, CCDC198, CCL25, CCN5, CDH22, CDKN2B, CEACAM16, CFAP276, CFAP97D2, CFAP99, CHRNB3, CLCNKB, CLDN22, CLUH, COMMD4, COX7B, CXCR5, CYB561D1, CYP2C8, CYP4A22,
CYP4F12, DCAF4L1, DDX50, DGAT2L6, DGKE, DGLUCY, DLL4, DLX3, DMP1, DOK2, DPPA3, E2F8, EBI3, ECHDC3, EGR3, EIF2S3B, ELF3, EP300, ERVFRD-1, EVI2A, EXOC3L4, F2, FADS6, FAM177B, FBRS,
FGF6, FLI1, FOXJ1, FRMPD1, FSHR, FYB1, FYB2, GBA3, GGN, GIPC3, GJB5, GLRA3, GOLGA8H, GOLGA8M, GPR61, GPRC5A, GRAP, GSDMA, GYPB, H2BC11, H3-7, H3C14, HBA1, HHEX, HNF4A,
HORMAD1, HSD11B1L, HSPB6, HTR6, HYAL4, IGFBP7, IL12A, INCENP, INHBA, INTS6L, IRF4, ISG20L2, JAK2, KCNA6, KCND3, KCNH5, KCNJ15, KIF11, KLHL10, LEUTX, LHFPL7, LMOD3, LRRC72, LRRD1, MAG,
MEP1A, MEPE, MESP1, MOV10L1, MS4A4A, MSANTD1, MT3, MYH15, MYOCOS, MYOZ1, MYOZ2, NARS1, NCKIPSD, NDUFA9, NFATC1, NGB, NKX6-2, NLRP10, NMD3, NOX1, NOX3, NR4A3, NR5A1, NUTM2A, NXF3,
NXPE1, OR13G1, OR2L5, OR51I2, OR52E5, P2RX1, P3H3, PAN3, PAPOLB, PDE6A, PEBP4, PGAP1, PITPNB, PLA2G12A, PLA2G2A, PLEK, PMP22, POF1B, PRB2, PRH2, PRPH, PRR22, PRR4, PSME3IP1, PTGDR2,
PTH1R, PTK6, PVRIG, PXT1, R3HDML, RABIF, RDH8, REC8, RGS21, RHCG, RIC8A, RIMBP3C, RREB1, RSPH1, S100A10, S100A14, S100A9, SAXO5, SBSN, SDR9C7, SERPINA10, SERPINB4, SH2D7, SH3TC1, SH3TC2,
SIAH3, SIGLEC15, SLAMF7, SLC17A8, SLC22A16, SLC26A4, SLC36A4, SLC47A1, SLC6A12, SLC6A4, SMPD1, SNTG1, SOWAHB, SPEM3, SPG11, SPINT3, SPRN, SRI, SST, SSX1, STK33, STMN2, STX12, SYTL4, TAF7L,
TBXT, TCP11, TEX13B, TMEM121, TMEM156, TMEM212, TMEM275, TMEM54, TMIGD1, TMPRSS7, TNFSF18, TPH1, TPPP3, TRIM47, TRIM7, TRIM74, TRPM5, TRPM8, TTC14, TTC9B, UBXN7, UCN, VASP, VSX2, WDCP,
WNT16, ZMYND15, ZNF396, ZNF528, ZNF541, ZNF668, ZP1
